Organism: Homo sapiens
Source: Enrichr library LINCS L1000 Chem Pert
Set type: genes differentially expressed after treatment with a drug or compound
Resource: https://clue.io/

Up-regulated or higher (28):
- ACAA2 (acetyl-CoA acyltransferase 2)
- AK2 (adenylate kinase 2)
- ARHGAP28 (Rho GTPase activating protein 28)
- BATF (basic leucine zipper ATF-like transcription factor)
- CA12 (carbonic anhydrase 12)
- CD163 (CD163 molecule)
- CEP76 (centrosomal protein 76)
- CHRDL1 (chordin like 1)
- CIZ1 (CDKN1A interacting zinc finger protein 1)
- CLN5 (CLN5 lysosomal BMP synthase)
- CLPX (caseinolytic mitochondrial matrix peptidase chaperone subunit X)
- CLTA (clathrin light chain A)
- COPZ1 (coat protein complex I subunit zeta 1)
- DDX31 (DEAD-box helicase 31)
- DPYSL4 (dihydropyrimidinase like 4)
- ELAVL4 (ELAV like RNA binding protein 4)
- EPM2A (EPM2A glucan phosphatase, laforin)
- GHR (growth hormone receptor)
- GNB5 (G protein subunit beta 5)
- IGHM (immunoglobulin heavy constant mu)
- IL16 (interleukin 16)
- INF2 (inverted formin 2)
- KCNJ5 (potassium inwardly rectifying channel subfamily J member 5)
- NOTCH1 (notch receptor 1)
- NR0B1 (nuclear receptor subfamily 0 group B member 1)
- NR0B2 (nuclear receptor subfamily 0 group B member 2)
- PIGF (phosphatidylinositol glycan anchor biosynthesis class F)
- SPP1 (secreted phosphoprotein 1)

Down-regulated or lower (2):
- CETN3 (centrin 3)
- BAIAP2 (BAR/IMD domain containing adaptor protein 2)

Gene set: CPC006 HCC515 24H-cay10594-20.0
